Organism: Homo sapiens
Source: Harmonizome dataset Tahoe Therapeutics Tahoe 100M Perturbation Atlas
Set type: drug perturbation
Association: gene-drug perturbation associations by differential expression of gene following drug perturbation
Measurement: gene expression by RNA-seq

Increased expression (100):
HSP90AA1 FGFR2 LMO7 PTPRK NPSR1 MBNL2 MACC1 GMDS TJP1 MAML2 MCU EMP1 LOC102724023 HSP90AB1 MYOF MYO1E KLF5 COBL ANXA1 TNIK ZSWIM6 EEPD1 HSPH1 ITGA6 SYNE2
CATSPERB NEDD4L EPS8 PDLIM5 GDA HDAC9 ANXA3 MYO5B LCN2 RUNX1 ARHGAP32 DST CDK6 AKAP13 SLC20A2 RAB7A PPP1R15A APLP2 MARCHF3 VCL INTS6 PCSK5 NCEH1 SPTBN1 SLCO1B3-SLCO1B7
MGAT5 LPP POF1B RASEF CNKSR3 SQSTM1 FNDC3B UBASH3B POTEF B4GALNT3 NAB1 PDE4D SYNJ2 TM4SF1 PLSCR1 SIK3 CLDN4 OSBPL10 SERINC5 ATF7IP2 JUN HSPA1B EDN1 PGK1 SGMS2
SLTM EIF2AK2 RCOR1 ADAM32 GULP1 MGLL SPTAN1 KTN1 FNIP1 IMMP2L LAMA4 KLK10 HSPD1 EXOC4 FOSB FBXO11 PALLD PERP SPATA13 DNAJA1 SP100 PLEKHA5 CARMIL1 ARHGEF3 ANO1

Decreased expression (100):
- HSP90B1 (heat shock protein 90 beta family member 1)
- HSPA5 (heat shock protein family A (Hsp70) member 5)
- TMSB10 (thymosin beta 10)
- RPLP1 (ribosomal protein lateral stalk subunit P1)
- EIF1 (eukaryotic translation initiation factor 1)
- CTNNB1 (catenin beta 1)
- TPT1 (tumor protein, translationally-controlled 1)
- RPS6 (ribosomal protein S6)
- AGR2 (anterior gradient 2, protein disulphide isomerase family member)
- RPS19 (ribosomal protein S19)
- PTMA (prothymosin alpha)
- SCD (stearoyl-CoA desaturase)
- S100P (S100 calcium binding protein P)
- PDIA4 (protein disulfide isomerase family A member 4)
- NDRG1 (N-myc downstream regulated 1)
- LOC112694756 (uncharaterized LOC112694756)
- GAPDH (glyceraldehyde-3-phosphate dehydrogenase)
- CALR (calreticulin)
- CANX (calnexin)
- H1-0 (H1.0 linker histone)
- RRBP1 (ribosome binding protein 1)
- RPL23 (ribosomal protein L23)
- GPRC5A (G protein-coupled receptor class C group 5 member A)
- RPS25 (ribosomal protein S25)
- ARL6IP1 (ARL6 interacting reticulophagy regulator 1)
- KDM3A (lysine demethylase 3A)
- FTL (ferritin light chain)
- RPL35A (ribosomal protein L35a)
- RPLP2 (ribosomal protein lateral stalk subunit P2)
- RAB1A (RAB1A, member RAS oncogene family)
- GARS1 (glycyl-tRNA synthetase 1)
- RPS16 (ribosomal protein S16)
- CEACAM6 (CEA cell adhesion molecule 6)
- RPL19 (ribosomal protein L19)
- RPL28 (ribosomal protein L28)
- S100A6 (S100 calcium binding protein A6)
- RPL35 (ribosomal protein L35)
- RPL38 (ribosomal protein L38)
- ATF5 (activating transcription factor 5)
- SLC38A1 (solute carrier family 38 member 1)
- FDFT1 (farnesyl-diphosphate farnesyltransferase 1)
- GNAS (GNAS complex locus)
- TAX1BP1 (Tax1 binding protein 1)
- EPCAM (epithelial cell adhesion molecule)
- HLA-C (major histocompatibility complex, class I, C)
- RPL34 (ribosomal protein L34)
- RPS21 (ribosomal protein S21)
- ACTN4 (actinin alpha 4)
- RPS29 (ribosomal protein S29)
- RPL36A (ribosomal protein L36a)
- RPL8 (ribosomal protein L8)
- PPDPF (pancreatic progenitor cell differentiation and proliferation factor)
- RPL32 (ribosomal protein L32)
- KPNB1 (karyopherin subunit beta 1)
- COPB2 (coat protein complex I subunit beta 2)
- ASNS (asparagine synthetase (glutamine-hydrolyzing))
- RPS8 (ribosomal protein S8)
- PARP4 (poly(ADP-ribose) polymerase family member 4)
- RPS24 (ribosomal protein S24)
- SLC25A36 (solute carrier family 25 member 36)
- PDIA3 (protein disulfide isomerase family A member 3)
- INSIG1 (insulin induced gene 1)
- ZFAND3 (zinc finger AN1-type containing 3)
- ACSL3 (acyl-CoA synthetase long chain family member 3)
- HSD17B12 (hydroxysteroid 17-beta dehydrogenase 12)
- WDR45B (WD repeat domain 45B)
- SELENOK (selenoprotein K)
- TAF1D (TATA-box binding protein associated factor, RNA polymerase I subunit D)
- WSB1 (WD repeat and SOCS box containing 1)
- RSF1 (remodeling and spacing factor 1)
- AVL9 (AVL9 cell migration associated)
- STAU1 (staufen double-stranded RNA binding protein 1)
- ARFGEF2 (ARF guanine nucleotide exchange factor 2)
- RPL7A (ribosomal protein L7a)
- SEL1L (SEL1L adaptor subunit of SYVN1 ubiquitin ligase)
- TNFRSF10B (TNF receptor superfamily member 10b)
- RPS2 (ribosomal protein S2)
- ANLN (anillin, actin binding protein)
- RPL36 (ribosomal protein L36)
- HYOU1 (hypoxia up-regulated 1)
- ACACA (acetyl-CoA carboxylase alpha)
- MINDY2 (MINDY lysine 48 deubiquitinase 2)
- ESRP1 (epithelial splicing regulatory protein 1)
- TMEM45B (transmembrane protein 45B)
- RPL27 (ribosomal protein L27)
- PDIA6 (protein disulfide isomerase family A member 6)
- IQGAP1 (IQ motif containing GTPase activating protein 1)
- YWHAB (tyrosine 3-monooxygenase/tryptophan 5-monooxygenase activation protein beta)
- SERPINB1 (serpin family B member 1)
- SERF2 (small EDRK-rich factor 2)
- S100A10 (S100 calcium binding protein A10)
- RPS27 (ribosomal protein S27)
- RPL18 (ribosomal protein L18)
- TOP2A (DNA topoisomerase II alpha)
- PRRC2B (proline rich coiled-coil 2B)
- ANKRD11 (ankyrin repeat domain 11)
- AKAP9 (A-kinase anchoring protein 9)
- RPS27A (ribosomal protein S27a)
- S100A9 (S100 calcium binding protein A9)
- TUBB4B (tubulin beta 4B class IVb)

Set: Pimitespib_KATO III
Pimitespib perturbation in KATO III cell line (Tahoe Therapeutics)
